Organism: Rattus norvegicus
Source: Enrichr library DrugMatrix
Set type: genes differentially expressed in rat or human cells and tissues after a compound
Resource: https://ntp.niehs.nih.gov/drugmatrix/

Up-regulated or higher (368):
Abcb10, Acyp1, Adora3, Adra1b, Akt2, Alad, Alox15, Alpk3, Amfr, Ankmy2, Ankrd13c, Apoa1, Arf5, Arhgef12, Arih1, Asb8, Asns, Atp2b1, Atp5f1a, Atp5f1c, Atp5f1d, Atp5mf, Atp5pb, Atp5po, Atp6v1f,
Aurkb, Banf1, Bcas2, Bckdk, Blzf1, Bmi1, Bnip3l, Bola3, Bri3, Btf3, Bud31, C1h9orf40, C1qb, C1qc, C2, Ca2, Capn15, Carhsp1, Cavin2, Cbll1, Ccna2, Ccni, Ccz1, Cd36, Cd48,
Cdc25b, Cdc42, Cdc42ep3, Cdca4, Cdh1, Cdk1, Cdkn3, Cdr2, Chchd3, Chd4, Chordc1, Churc1, Ciao2a, Clic2, Clta, Cltc, Cmpk2, Cndp1, Cox7b, Cpeb4, Creg1, Cs, Ctbp1, Ctla2a, Ctse,
Cyb5a, Cycs, Dazap1, Ddx27, Ddx42, Ddx6, Degs1, Dek, Dennd5a, Dhrs11, Dnaja2, Dnajc8, Dnajc9, Dnd1, Dohh, Eef1e1, Eif2s2, Eif3a, Eif4e2, Emb, Emc3, Esd, Etnk1, Exoc3l4, Faap24,
Fam117a, Fam174a, Fam76a, Farsb, Fech, Fgl2, Fhl1, Fn3k, Fth1, Fzd5, G3bp2, Gadd45a, Gars1, Gata1, Gch1, Gclc, Gclm, Gda, Ghdc, Gins1, Glod5, Glul, Gspt1, Gsta2, Gstp1,
Guk1, Gypc, H2az2, Haus4, Hectd1, Hemgn, Hipk1, Hk1, Hmbs, Hmga2, Hmgb2, Hmox1, Hnrnpa1, Hnrnpf, Hprt1, Hrg, Hspa5, Hspa8, Hspe1, Ibsp, Ifit1, Ifrd2, Ikzf5, Inhbe, Inpp5f,
Irf7, Irf9, Jchain, Kcna2, Kel, Kgd4, Kifap3, Pnp, Krcc1, Lage3, Lamp2, Larp4b, Ldhal1, Lgals3, Lgals3bp, LOC100910973, LOC120102456, LOC682398, LOC685883, LOC690109, Lrba, Lsm12, Lyl1, Lypla2, Lyz2,
Manf, Marchf6, Mcm5, Mdc1, Memo1, Mfn2, Mgat3, Mgst1, Mier1, Minpp1, Mki67, Mmp14, Mmp2, Mob2, Mpc1, Mpst, Mrfap1, Mrpl53, Mrps12, Mrps5, Mtch2, Mthfd2, Mtmr2, Mybl2, Ndufb11,
Ndufb8, Ndufs6, Ndufs7, Nedd4, Nedd4l, Net1, Nfe2, Nipsnap3a, Nlgn2, Nmnat3, Nop10, Npc2, Npm1, Nptxr, Npy, Nudt21, Nxt1, Oas1k, Orc6, Oser1, Pacc1, Paics, Parp2, Pcbp1, Pck2,
Pcna, Pecr, Pgap6, Picalm, Pip4k2a, Pip5k1b, Pklr, Plcl2, Plk1, Plpp6, Pms2, Pole4, Polr2f, Pon2, Popdc2, Ppm1a, Ppp1r21, Ppp1r9b, Ppp4r3a, Prdx2, Prf1, Prg2, Prkar2a, Prpf39, Prps1,
Prr13, Prr14, Psenen, Psma1, Psma2, Psma5, Psma6, Psmb4, Ptpa, Ptpn11, Rab21, Rab28, Rab5if, Racgap1, Rad23b, Raly, Ran, Rb1, Rbm3, Rec114, RGD1564906, Rhbdd3, Rmnd5a, Rnasek, Rnasel,
Rnf187, Rnps1, Rpl10, Rpl10a, Rpl12, Rpl23, Rpl29, Rpl35a, Rpl6, Rpp30, Rps19, Rps20, Rps5, Rps6, Rps7-ps20, Rpsa, Rraga, Rrp7a, Samd9, Sars1, Scn4a, Sdhd, Selenbp1, Selenof, Selenop,
Septin5, Serpini2, Slc25a21, Slc4a1, Slc7a7, Smco4, Smim8, Smndc1, Smox, Snrpel1, Snx3, Sp4, Sparc, Spp1, Ssna1, Ssx2ip, St3gal5, Stip1, Stmp1, Stradb, Tacc3, Tacr1, Taldo1, Tarbp2, Tceal8,
Tcf19, Tcp11l2, Tent4b, Tfrc, Timm23, Tk1, Tln1, Tmcc2, Tmem14c, Tnf, Top1, Tpm2, Tpm4, Trappc1, Trir, Tsc22d4, Tuba1b, Tubb4b, Txn1, Tyms, Uba3, Ube2b, Ube2l6, Ube2v2, Ubxn6,
Uqcrh, Urah, Urod, Usp1, Usp38, Vdac3, Vim, Vmp1, Vps51, Vwf, Wbp2, Wdr13, Yars1, Ybx3, Ypel4, Ywhah, Zfyve21, Zranb2

Down-regulated or lower (232):
Khk, Psmb3, Cyb561a3, Bloc1s2, Cox5a, Wtap, Baz1b, Hopx, Gnb1, Nnt, Acta2, Tor1aip1, Map4k2, Eif5, Sh2b1, Mpnd, Hmgn3, Erp29, Sdcbp, Arhgdib, Tbce, Ppp1r18, Zfand6, Rtl8a, Myh9,
Eps8, B3GNT1, Rasa3, Gmfg, Rnpep, Mkrn1, Pan3, Srsf11, Rbm39, Ndufa3, Xpo7, Cd53, Atp6v0b, Fbxo11, Ap2m1, Atp6ap2, Prkd3, Spcs3, Smad5, Ptprj, Atp13a1, Use1, Rfx7, Myadm, Fmnl1,
Hp, Fem1b, Tyrobp, Lrg1, Sert1, Tmpo, C17h6orf62-ps1, Polr2g, Furin, Calm3, Nudt16l1, Chd3, Trim28, Ypel3, Rps17, Wipf1, Ctnnbl1, Dennd4b, Aif1, Prph, Cdv3l1, Cdipt, Ptp4a3, Blk, Sptbn1,
Rps10, Atp5mc3, Cxxc5, Pgam1, Rnaset2, Nid2, Ppp1ca, Hnrnpm, Smim14, Ak2, Tmem50a, Pik3cd, Glcci1, Msl2, Osbpl9, Tubb5, Bach1, Hck, Rps15, Anp32e, Capg, Tmed10, Nop53, Vdac2, St3gal6,
Ptpn18, Ptpn6, Itm2c, Hnrnpk, Txnip, Sf3b2, Ankrd10, Stat2, Dpp4, Arrb2, Lmo4, Lcn2, Macroh2a1, Rbm10, Arap1, Pabir1, Cd37, Rab24, Arhgap45, Mmp9, Tmem263, Il2rg, Adgre5, Grk2, Phb2,
Kmt5c, Ndufaf3, Pum3, Cggbp1, Babam1, Psmb10, Cnot8, Rpl32, Adprs, Abtb1, Atp5mc2, Pkn1, Plac8, Lsm14a, S100a4, Zfp36l2, Pts, Sub1, Sit1, Cd74, Cdip1, S100a9, Col1a1, Rassf5, Alas2,
Nup210, Nkg7, Uso1, Rfc1, Ldha, Gpsm3, Selenow, Tbca, Tlnrd1, Ip6k1, Hip1r, Sae1, Vsir, Ggh, Ap1s2, Srsf5, Cops4, Acsl4, Anxa1, Srgn, Stk10, H1f0, Zfp36l1, Stmn1, Kansl2,
Cnppd1, Ralgps2, Itpa, Pkib, Cdkn2c, Ints14, Sdf2l1, Ubqln4, Limd2, Tmem223, Dalrd3, LOC685548, Lig4, Septin1, Tpcn1, Flna, Syk, Copz1, Mtarc2, Cbfb, Usp3, Ints13, Unc93b1, Rab4b, Serp1,
Calm2, Fcnb, Rhog, Gusb, Ebf1, Tcp1, Cnp, Rps11, Actl6a, Lsp1, Fcna, Mesd, Tpt1, Arhgef18, Pgls, RGD1561181, LOC366772, Msrb1, Puf60, Tmed9, Akr1a1, Git2, Nedd8, Ostf1, Supt16h,
Wdr83os, Arl5c, Bst1, Clns1a, Cmtm7, Il16, Cnn2

Gene set: Cytarabine-23 mg/kg in Saline-Rat-Bone marrow-3d
